Organism: Homo sapiens
Source: Harmonizome dataset GEO Signatures of Differentially Expressed Genes for Gene Perturbations
Set type: gene perturbation
Association: gene-gene associations by differential expression of gene A following perturbation of gene B
Measurement: gene expression by microarray

Increased expression (268):
CCL24, TCAF1, COL4A5, CDC40, FNBP1L, ZBED10P, CTSG, SLC16A10, MPND, FHIP1A, HOXB9, TIGD2, GCNT7, HGF, NUP210L, MIR154, INSYN1, PTPRK, TFPI, HES3, BEND5, PAGE2B, ADAM21, NMNAT1, SNORD116-2,
RAPGEF2, KIF21A, SNORD116-21, ARRDC3, PPEF1, MCRIP2, CAVIN3, WDR35, SRD5A3, PRRX2, PLAC1, RIMKLB, MFAP4, LPAR6, CTBP2, IL1RN, SLC10A1, ITM2A, MNS1, RPRD2, TK2, GPR179, CS, SLC40A1, MIA2,
PRODH2, ZDBF2, THPO, OR12D2, SEC22B, AIG1, AKR1B10, PDLIM5, SERINC1, OR10G2, FRMD4B, RNF41, SERPINB10, GSG1L, MAGI3, INPP4B, ZBTB16, RMND5B, LINC00917, EZH1, IGF2BP2, PLEKHA5, TNFSF13B, ENSA, KLF12,
LMAN1, FAM171B, LINC01602, ING4, LINC02913, JPH1, GUCA2A, FAM216B, SLC9A5, GPRIN1, SSBP2, TTC41P, NIPA2, ITIH3, ANGPTL1, OSBPL6, CCDC148, DYNLT2B, GPHB5, PDE1C, SELENOP, CYP2R1, EEF1A2, ZNF579, SESTD1,
CXCL2, SIRPB2, LINC02872, CHRNA4, IL15, VWDE, ADAP2, CSF3R, SAR1A, L1TD1, CHMP1B, EDIL3, RAVER2, PALD1, LOC440313, MAEA, CLEC2B, ZNF26, PDE1A, VAMP2, KLK11, COL14A1, SRPX, SRSF11, MUC12,
ZNF682, ETV1, MYO1D, RNU12, TBC1D4, KLRC3, APBB2, UTS2B, OR5T2, THSD7A, MIR302B, ARHGAP5, AKAP7, SEMA5A, RNF182, KYNU, TTC7A, SYNPO2, TMEM216, SEMA4G, TFEC, CA13, RPL34-DT, OR51L1, CLCA2,
STK11, ROS1, RYR2, FAM81A, KLRC4-KLRK1, LPAR4, CTH, MAP3K6, ASIP, PLCG1, EXOSC5, PUDP, ANGPT2, METTL24, ZNF479, PCED1B, HLA-DQA1, CAST, TMEM117, MAOB, GASK1B, CFH, HAUS2, SLCO1B3, SPATA13,
LOC100129534, CRY1, HS3ST2, CSTL1, CHRDL2, SPIC, MRPL42, CEACAM19, KRTAP3-1, CRIPTO, FNIP2, PLAAT2, MIRLET7F2, SATL1, MEF2C, ANKRD20A11P, NPR2, ANXA5, THUMPD3, HS2ST1, CRIPTO3, ELMO3, PGAP2, TGFB2, ALG14,
STAP1, HLF, NDUFAF1, MRC1, ERP44, FBXO44, SERHL2, GALNT3, RPS16, NDUFA3, CTTNBP2NL, CALHM1, MIEF2, PSG1, JDP2, SNORD114-6, NANOGP1, IPCEF1, MAP3K19, ZNF574, H2AC15, SCD, MINDY4, AMMECR1, EYA1,
SEC61A1, PLVAP, CLTC, LGALS3BP, ROMO1, SNORD60, KLHL13, PRKCI, SNORD116-25, KLRC4, LYRM9, AIM2, MIR99AHG, L3MBTL3, ARC, FAM222A-AS1, KRTAP9-1, DACH1, FAM222A, METAP2, LOC100129785, GJA1, TPD52, RBP4, CA2,
DIPK1A, CTNND2, SPDYE4, PTGES2-DT, DAB2, TECR, SSTR5-AS1, LHFPL6, NAPSB, ZBTB41, MTLN, CAPSL, IRAK1BP1, ATP5MG, SPRED1, CD53, TMEM232, ERO1B

Decreased expression (214):
IL20RB, SPDYE7P, HOXC11, CD200R1, SNORA19, MIR32, RBM17, COX6C, KLK7, LOC440461, ADCY3, FBL, GPR153, DRG1, VWA5B2, CPEB2, TFR2, MDH1B, TAX1BP3, RTP2, PGC, CLEC5A, PRF1, CENPA, CTSL,
RPL3, GGA1, PRL, CRYM, CYRIA, MTX2, CCL2, CACNG7, PLEKHA3, ATP8B4, ABLIM2, PAOX, SDC2, YWHAG, SUGP2, LARGE1, CCL4, RNF144A, RHBG, GRAMD4, SEMA6A, OR9A4, H2AC16, VCAM1, ROPN1L,
SNORD43, MAPK9, CALCOCO2, RBM4, METTL4, S100A12, ZNF644, KCTD17, RAG2, MRFAP1L1, NCF4, EFNB1, RNF32, DPYSL2, GOLM1, HSP90AA6P, SNRPA1, ZNF180, METTL16, CCDC85B, PITPNC1, MIR33A, VAV3, TMEM154, OR1L1,
SLC25A52, UGT2B17, SRPK1, EMID1, MIR10B, RFX7, ATP8A2, ABCA1, NPRL3, SLC2A2, ZNF264, SLC24A3, PHF11, LINC00661, BAG5, PARGP1, LAT, TAS2R19, TAS2R50, SEC23IP, LOC645188, ZYX, RAB3C, DDHD1, SLC44A2,
PCDHB1, NDP, TTC9C, PTH1R, CACNA1E, ARHGAP11B, RTL8C, IL2RG, MRPL49, AZGP1, RTP4, PTGS1, EPM2AIP1, LOC100288814, LAPTM4B, DEFA4, PSAT1, ERI1, MGC24103, SRA1, RIMS1, APLF, MIR142, MRPS25, DMC1,
ZMYND11, TAS2R43, VARS2, TFPI2, CYTH4, MB21D2, EIF2B2, GSC2, MIR92A2, SEMA5B, SACK1A, SH3TC2, SPRED3, MAFB, NSD3, GNA13, FASTKD1, FAM181B, STIM1, SLCO2A1, PSG3, LINC00999, MUC21, CTSW, TTC27,
THUMPD3-AS1, OR10G4, HCN2, ENPP6, ANKRD22, SNORD45B, NCAM1, SNORD102, IMPACT, PLAAT3, DYRK4, HUNK, PXDNL, LGALS9, XYLT1, SNORD13P2, H2BC3, ATL3, NCS1, RNF170, MNAT1, RPS19BP1, DPY19L2P1, CD93, KRT7,
PRMT8, METTL25, SLCO3A1, HMGB3P1, ADORA3, ATP6V1E1, MIR132, TAS2R46, PRG2, LGSN, CYTIP, THBS1, SV2B, RNA18S5, SHISA9, DRG2, XAGE2, RIBC2, RPS6KA3, TLE4, FLJ42220, PES1, KCNC4, PTPRM, NRP1,
RALGAPA2, SNORA48, RAB27B, PFN1P2, OSGEPL1, BRMS1, CD44, BCAN, MGMT, FLJ46363, SNORD35A, TYW1, RPUSD2, MIOS

Gene set: TGM2_KD_GSE23702_713_human_NB4 cells
Study: GSE23702
Link: http://www.ncbi.nlm.nih.gov/geo/query/acc.cgi?acc=GSE23702
